# Genes Up-Regulated In HD Grade 2 Markers In Human Frontal Lobe (HG-U133B) GSE3790

Organism: Mus musculus
Source: Enrichr library HDSigDB Mouse 2021
Set type: gene signatures collected for Huntington's disease research
Resource: https://www.hdinhd.org/

Genes (46):
- Slc7a2 (solute carrier family 7 (cationic amino acid transporter, y+ system), member 2)
- Slc25a18 (solute carrier family 25 (mitochondrial carrier), member 18)
- Amer2 (APC membrane recruitment 2)
- Gna13 (guanine nucleotide binding protein, alpha 13)
- Ube2d3 (ubiquitin-conjugating enzyme E2D 3)
- Lats2 (large tumor suppressor 2)
- Rftn2 (raftlin family member 2)
- Znrf3 (zinc and ring finger 3)
- Rfx4 (regulatory factor X, 4 (influences HLA class II expression))
- Rhobtb3 (Rho-related BTB domain containing 3)
- Arhgap5 (Rho GTPase activating protein 5)
- Dtna (dystrobrevin alpha)
- Rnf182 (ring finger protein 182)
- Arhgef26 (Rho guanine nucleotide exchange factor 26)
- Yap1 (yes-associated protein 1)
- Ppm1k (protein phosphatase 1K (PP2C domain containing))
- Kdsr (3-ketodihydrosphingosine reductase)
- Ppp4r2 (protein phosphatase 4, regulatory subunit 2)
- Erbin (Erbb2 interacting protein)
- Tgfbr3 (transforming growth factor, beta receptor III)
- Mir100hg (Mir100 Mirlet7a-2 Mir125b-1 cluster host gene)
- Pax6 (paired box 6)
- Zic2 (zinc finger protein of the cerebellum 2)
- Irag1 (inositol 1,4,5-triphosphate receptor associated 1)
- Fkbp5 (FK506 binding protein 5)
- Sytl4 (synaptotagmin-like 4)
- Gabrg1 (gamma-aminobutyric acid type A receptor subunit gamma 1)
- Ston2 (stonin 2)
- Lifr (LIF receptor alpha)
- Spata13 (spermatogenesis associated 13)
- Megf10 (multiple EGF-like-domains 10)
- Sox2 (SRY (sex determining region Y)-box 2)
- Bmpr1b (bone morphogenetic protein receptor, type 1B)
- Slc44a1 (solute carrier family 44, member 1)
- Igdcc4 (immunoglobulin superfamily, DCC subclass, member 4)
- Itgb8 (integrin beta 8)
- Aqp4 (aquaporin 4)
- Glis3 (GLIS family zinc finger 3)
- Tgfb2 (transforming growth factor, beta 2)
- Pdk4 (pyruvate dehydrogenase kinase, isoenzyme 4)
- Slc38a2 (solute carrier family 38, member 2)
- Fdft1 (farnesyl diphosphate farnesyl transferase 1)
- Anapc16 (anaphase promoting complex subunit 16)
- Slc14a1 (solute carrier family 14 (urea transporter), member 1)
- Dll1 (delta like canonical Notch ligand 1)
- Il17rb (interleukin 17 receptor B)

Study: GSE3790
